IRF5
Homo sapiens, ChEA3 benchmark signatures

Content: genes that change after knockdown of a transcription factor in a lymphoblastoid line

Genes (600):
A2M, ABCA6, ACP5, ACTG1, ACTMAP, ACTR2, ADAM19, ADAM9, ADGRE1, ADRB2, AIF1, AIRIM, AKAP8, AKIRIN1, ALDH2, ALDH3A2, ALG11, ALKBH8, AMMECR1, ANXA2R, ANXA5, ANXA6, AP1B1, APOBEC3H, APOL3,
AQP9, ARCN1, ARHGAP23, ARHGAP33, ARHGEF39, ARHGEF6, ARL1, ARL5A, ARL6IP5, ARPC5L, ARSA, ASCC1, ASF1B, ATOSB, ATP5F1A, ATP5PD, ATP6V0A1, ATP6V1D, ATP6V1E1, ATXN1, B4GALT4, BARD1, BASP1, BCS1L, BFAR,
BICRAL, BIRC6, BLOC1S6, BLVRA, BRD3OS, BTN3A1, BYSL, C10orf88, C2orf42, C8orf33, C8orf76, CALM3, CAMK1, CAMP, CANT1, CCDC137, CCDC186, CCDC59, CCDC69, CCL17, CCL22, CCNB1, CCND1, CCND2, CCND3,
CCNI, CCNY, CCP110, CD1C, CD69, CD86, CDH2, CDIN1, CDK17, CDKN1A, CDKN3, CEACAM1, CELF1, CEP19, CEP350, CERT1, CETP, CFDP1, CGAS, CHAC2, CHAF1B, CIITA, CISD2, CITED2, CLDND1,
CLIP2, CLLU1-AS1, CMTR1, CNST, COA7, COL5A1, COL9A2, COQ2, CORO1C, COX10, CPSF6, CREB1, CREB3, CREBRF, CREBZF, CREG1, CRLF3, CSK, CSNK1G3, CXCL8, CXCR4, CXCR5, CXXC4, CYB561A3, CYB5R2,
CYC1, CYCSP52, CYS1, DAPK3, DAZAP2, DCLRE1A, DCTN3, DDR1, DDX52, DDX60, DENND5A, DKFZP586I1420, DNAJA4, DNAJB2, DONSON, DPM1, DPP9, DPYSL2, DUS2, DUSP1, DUSP5, DYNLT1, E2F2, EEF2K, EIF3B,
EIF3L, EIF4E2, ELMOD2, ENO2, EOLA1, EP300, ERAP2, ETF1, EXOC5, EXOSC2, EXOSC3, EXT2, FAF2, FAM107B, FAM216A, FAM222B, FAM30A, FAM53C, FBXL15, FBXL20, FBXO6, FCER2, FCRL2, FFAR2, FGFRL1,
FICD, FIZ1, FKBP15, FKBP1A, FKBP9P1, FLYWCH2, FOXO4, FRG1, FRS3, FSCN1, FSTL3, GBP4, GCH1, GDPD1, GET1, GGTLC1, GINM1, GJB2, GLA, GLCCI1, GLDC, GLRX2, GMCL1, GMEB2, GNA12,
GNA15, GNG2, GNG8, GNS, GOSR1, GPC4, GPR15, GPSM2, GRAMD1A, GRB2, GRM8, GSX2, GTF2H3, GTPBP10, GUCD1, GUSBP4, GZMB, GZMH, H1-2, H2AC20, H2AC6, H2AC8, H2BC8, H3C7, H4C8,
HADH, HAPLN3, HAUS2, HAVCR2, HCP5, HDIP1, HERC5, HES4, HK1, HK2, HMHB1, HNRNPD, HSD17B7, HSD17B7P2, HSPA1L, IFI27, IFIT2, IFNA2, IFNG, IGFLR1, IGSF3, IKZF2, IL32, ILK, ING1,
ING3, INO80D, INPP1, INPP5B, IQCK, IRF5, ITGA1, ITGAE, ITGB2, ITGB7, IVD, JAK2, JUNB, KAT2B, KATNBL1, KATNIP, KCNH6, KIAA1671, KIF24, KIT, KIZ, KPNA3, KRT18, KYAT1, LAMP3,
LAT2, LBR, LCK, LCLAT1, LGALS14, LILRB2, LINC00158, LIPH, LMF2, LMOD3, LRSAM1, LSM3, LY9, LY96, LYLDT1, MACC1, MAD2L2, MAN2B2, MAPKAP1, MASTL, MBLAC1, MCRIP2, MDFIC, ME2, MED13L,
MEF2A, MEF2C, MFN1, MGME1, MINDY1, MIRLET7F1, MKLN1, MLLT11, MLST8, MMP7, MOSPD1, MOSPD2, MOV10, MRPL22, MRPL37, MRPL45, MRTO4, MSL3, MSRB1, MT1A, MT1E, MT1F, MTM1, MYO1G, MYRF,
NAAA, NANOS3, NAPSB, NBEAL2, NCALD, NCF2, NEFL, NEURL3, NFKBIZ, NFX1, NIM1K, NINJ1, NLRP7, NMRAL1, NOP14, NOTCH1, NPLOC4, NRAV, NSA2, NUDT14, NUFIP2, OAS2, OPA1, OSER1, OSGIN2,
PABIR2, PABPC4, PACS1, PAFAH1B1, PARM1, PARP10, PATL1, PAXX, PCID2, PDGFRB, PES1, PFKFB3, PGGT1B, PHAX, PHF10, PHLDA3, PIK3CG, PIK3IP1, PILRA, PLAAT2, PLAAT4, PLEC, PLEKHF1, PLIN2, PLOD1,
PLPP5, PMS2, PNPO, POGLUT2, POLE, POLE2, POLL, PPOX, PPP2R3C, PPWD1, PRDM4, PRKCQ, PRKDC, PRPF38B, PRPF40A, PRRT3, PRRX1, PSMB6, PSTPIP2, PTBP2, PTDSS1, PTGS2, PTK2, PTPRCAP, PTPRK,
PTRH2, PUS7L, PXT1, RAB11FIP1, RAB11FIP2, RAB15, RAB22A, RAB23, RAB2A, RAB2B, RAB33A, RAD23B, RASA1, RASGRP1, RASSF4, RASSF6, RAVER1, RB1CC1, RBM27, RBMX2, RBP5, RDH10, REC8, RFLNB, RGS16,
RGS19, RHOG, RMDN1, RMI2, RNF123, RNF157, RNF19B, RNF24, RNF6, RPAP2, RPF2, RPL22, RRAGB, RYBP, SAMD9L, SDC1, SELL, SEMA4B, SEMA6A, SERF2, SERPINA1, SERPINB10, SETDB2, SH3BP1, SH3RF1,
SIRT1, SLC16A3, SLC25A36, SLC25A43, SLC25A44, SLC25A46, SLC2A5, SLC2A6, SLC35A4, SLC35D4, SLC39A1, SLC43A3, SLC7A7, SLX4IP, SMAD5, SMARCD1, SMDT1, SMG8, SMG9, SNAPC5, SND1, SNORD17, SNRK, SNRPD3, SNX12,
SNX5, SPINT2, SPSB2, SPTLC1, SRFBP1, SRPRB, SRRT, SRSF6, STAT1, STAT2, STING1, STK33, STOM, STOML2, STXBP4, SYNCRIP, SYNE2, TADA1, TAPBP, TASL, TBC1D10A, TBC1D10B, TC2N, TCF19, TCIRG1,
TCN2, TGFBR3, TGIF2, TGM2, TIAM2, TIMD4, TIMP1, TIPE3, TMED1, TMED4, TMEM150A, TMEM168, TMEM17, TMEM192, TMEM91, TMPO, TMPRSS3, TNFRSF11B, TNFRSF21, TNFRSF9, TNIK, TNIP1, TNPO2, TNRC6B, TNS3,
TOR4A, TOX4, TP53BP1, TP53INP2, TPK1, TPMT, TRAF1, TRIM23, TRIM24, TRIM38, TRIM6, TRO, TSLIG3C, TSPAN17, TTYH3, TXNDC5, TXNL4A, TYK2, UBE2A, UBE2V1, UBIAD1, UBXN2A, UCHL1, UFL1, UGCG,
UNKL, UNQ6494, UPB1, URGCP, USF1, USP13, UVRAG, VAMP2, VCPKMT, VIPR1, VPREB3, VPS25, WASHC2A, WDR20, WDR4, WDR43, WDR55, WDR90, WRAP53, WWOX, WWP1, XCR1, XPA, YIF1A, ZBP1,
ZBTB32, ZBTB38, ZC2HC1A, ZC3H12A, ZFX, ZMAT3, ZMYND11, ZNF12, ZNF148, ZNF22, ZNF326, ZNF385C, ZNF483, ZNF503, ZNF511, ZNF512B, ZNF594, ZNF681, ZNF688, ZNF691, ZNF700, ZNF784, ZNF805, ZRANB1, ZSWIM8
